Organism: Homo sapiens
Source: Enrichr library L1000 Kinase and GPCR Perturbations
Set type: genes differentially expressed after knockdown, knockout, mutation or overexpression of the named gene
Resource: https://clue.io/

Up-regulated or higher (300):
GRK5, PIK3C2A, DYRK3, HTR4, SPATA1, VARS1, IL4, PPP1R37, DNAH7, MLLT3, MTHFR, RS1, SCRG1, DSG3, RYR3, WASHC5, SPEN, OPRK1, ZNF549, OTC, EIF4G1, PTPRO, CYP19A1, NMUR1, OR1F2P,
PITPNM3, SOX18, FSCN3, ZC3H7B, LOC647070, DEFA5, PPWD1, FLT4, LOC100507619, FLNB, FBXO9, RGS7, TRADD, CLSPN, ATAD5, LOC257152, CASP2, PRKN, CACNG2, ACTN2, SPPL2B, VPS53, ATRX, RXFP3, ARFGAP3,
PLXNB1, UNC45A, HPS1, IRX4, SYNGR4, PLIN2, CBLIF, AKT2, SMARCA5, HMGA2, ME2, CMKLR2, KHDC4, UVRAG, SAXO6, GPC1, WDR73, LOC441601, PRP4K, MYO1B, LRRC75B, BCAS1, PRKCQ, MAN1A2, DAXX,
NR2C2, EPS15L1, ACTR1A, ODF1, PHF20, IFT122, DRC4, BRD1, HMGN5, EIF3L, SLC6A9, DNAJA4, ASXL1, KLF12, IL26, LILRB5, FGF7, LPIN1, CMA1, XPNPEP3, KHDRBS2, ZNF44, KLHL28, OR10H2, VGLL3,
CCNA1, GABRB2, ELAC1, NXF2, USP22, PDYN, UBTF, CYLD, DISC1, DLEC1, APOL5, NRG2, PAX7, MLLT1, EPB41, HERC2P3, SHH, RBMXL2, PRM1, ADAMTS13, KANK1, RADX, SMG7-AS1, MC3R, GPR135,
TUBGCP2, ZNF516, HYOU1, PDE1C, BNIP1, MCAT, MBOAT7, CTAGE11P, AGRP, KDM5A, CCPG1, SPTBN1, RRAGB, MIP, INPP4A, CHN2, TRPC3, SASH1, PTPN21, SNRK, SLC5A4, PCNT, ATP10A, PLXNB2, HS6ST1,
TMEM53, ST8SIA2, MLLT10, FCER1A, UNKL, TRPC2, PPP6R2, ACVR2A, BMP10, PIGO, MED25, SLC28A2, HCG4, CRELD2, LIPE, CDKN2A-AS1, GRIN1, SLCO2A1, TMEM238L, FIG4, TMEM177, GCLC, MINDY3, ARFGEF2, LOC729799,
TCP10L3, PLXNB3, SRY, SEC24B, IL17A, MOK, LNPEP, DNAJC6, GRID2, TRABD, EDA, RPP40, EXTL1, SLC35A3, KPNA3, SLC25A4, CRYAB, ZNF589, ZNF107, PAK5, SIRPG, ARHGEF4, HHLA2, MVK, CRTC1,
ZNF281, GPR173, DIDO1, RBFOX2, GRIN2D, ZNF471, USP21, SERPIND1, DUT, GJD2, SMAD4, APOOL, LATS1, SEC23A, PCDHGC3, CHAT, ADGRL3, B9D2, HOXB8, CXXC4, LRRC41, RGS11, PPIL6, BTN2A3P, MAU2,
PPP1R10, STXBP5L, MCFD2, TMEM87A, IQCH, PACRG, ALX3, ZNF518A, MCCC2, FRAS1, CFAP298, NXPE4, DYRK2, RENBP, NRSN2, ST8SIA5, TSPAN1, APLP2, LOC100129361, KCMF1, THBS3, ITFG1, TRAPPC9, OR7E156P, PRKACA,
CEBPZ, TSSK2, EFHC2, TEX41, GAR1, POLR3E, SLC52A1, SEPTIN4, GLRA2, ZNF112, ETV3, FLJ11292, CATSPERZ, SNRNP70, SHBG, RFX3, FAM106A, DBT, BIK, MYO5A, FEM1B, DUSP11, TARS2, PWAR5, MYO1D,
GABRQ, MTMR10, BTNL2, VAV3, B3GALT5, UGGT2, DRD5, TBC1D8B, IRF2BP1, ELP6, DAP3, DNAJC17, SCARB1, SIAH1, ECEL1, PPP2R5A, AGPAT3, CCDC88A, TNRC6B, ATP4B, HOXC8, CERK, THAP12, WDR46, SH3BP5

Down-regulated or lower (300):
ARHGEF3, ATIC, DENND2D, DOHH, IL37, FAM131A, TMPRSS11E, ADRA2B, VPS33A, CLDN9, C10orf88, MMD, CT62, LPAR2, GOLGB1, CACNB3, HNRNPR, DLX6, MALT1, GATA3, TONSL, SLC6A5, LRRC8E, RPS12, CRYBG2,
BBLN, SEPTIN8, COG2, RPS13, RPL32, RNASE4, OGG1, TEDAR, DNAH3, DSPP, SKAP1, NEURL1, WDR62, PCK2, FAM86C1P, SESN1, RBPJL, HNF4A, PDCD1, NEDD8, RUNDC3A, TSPOAP1, HR, RPL23A, CARD10,
CENPA, PFKFB4, EEF1AKMT2, SSNA1, GTF3C3, CD40LG, FKBP1A, RPS24, EMD, CHRD, PCMT1, MRPS16, PRKACG, CACFD1, KCNC4, BIRC2, CHRNA9, NFKBIB, CACTIN, PML, ADARB1, RIMS3, ABCB8, ERGIC3, PCNA,
OR7A17, ETV4, RPL41, FGF18, TRPV6, COA4, LOC100128640, HMGA1, GPR45, POLR2I, COX7C, RNPS1, MYL6, TRGV5, POLD4, RPS9, SORBS2, MAP4K1, TSPAN9, CTLA4, GIPR, DIS3, CHST7, KRT8P12, NRBP1,
OR7E24, FGF23, SRRM1, IGFBP6, WRAP73, INSIG1, POU6F1, CFAP70, LRRC20, GMEB1, PLEKHA8P1, FZR1, PRPS1L1, TNR, RPS10, RPS29, LCAT, SLURP1, FOXP3, SDAD1, CHRNA2, RHO, RPLP0, LIMK1, TIMELESS,
NUP205, ACIN1, GH2, UNC119B, ILK, MYL7, FANCG, LOC646934, NEUROD6, TBL2, RTEL1, SDF2, CLCN1, TLR4, LAX1, KDM5C, DSTNP2, GNG10, GP1BA, VPS45, NOS1, EIF2B1, SURF2, RPS15A, TCL6,
SIRPB1, ENO3, ASCC1, LMTK2, RUSF1, ALKBH1, SKP2, UBASH3A, ARAP1, MEG3, ACOT8, METTL25B, BLOC1S1, ZNF639, FABP2, FER1L4, STMN1, MORF4L1, CCDC9, DGKQ, PFKFB2, TRIP10, UBE2M, TADA2A, RPN1,
AMDHD2, NDUFAF5, SRSF9, RRP15, RPS4X, SPN, GFOD2, MPPED1, KIF25-AS1, GMNN, EHHADH, SMYD5, SLC6A2, DNMT1, IRS4, NEUROD4, HIF1AN, PAICS, KSR1, ARPC4, ARAP3, RPL7A, C1QL1, KAT8, CYP2D6,
RPS5, PLCB2, TECR, ARPC1A, ANKLE2, GNPDA1, NPPA, APC2, CPLX2, UPK3A, KCNC2, ARF6, PFN1, SSBP3, CALR, IGHG1, TIPIN, TRAPPC10, ATF2, RNF220, LAGE3, EEF2KMT, DONSON, KRI1, YJU2,
WDR4, ENOSF1, ENSA, PLPBP, MRPL42, RAD9A, PLXNA2, FETUB, UCP3, CEBPE, MEFV, IL17RC, PPIH, SLC4A5, HHIPL2, CCDC93, IPO4, PTTG3P, EPHA1, NDUFB11, PIN1, ZFR2, NUP188, RNF141, WNT8B,
CAMK2A, ATP5MC1, BAZ2A, APOM, ZNHIT3, EIF4B, ZNF22, ASB1, BHMT, CDC45, MRPL40, KHSRP, TCEAL4, XAB2, NPTXR, MRPS34, EEF1A1, IL11, BRINP2, RPL11, HSPB1, TNP1, LOC100288594, RPL27, IKZF4,
BCL7C, HMCES, NDUFB3, LINC02249, TLX2, PROZ, LIPC, APOBEC3F, RPS18, DERA, MAP3K9, MYH14, L3MBTL1, NUP37, KPLCE, PEMT, LIMD1, TPRA1, PIN1P1, GPR107, PDE6G, F2RL3, GDF11, NKX6-1, NUBPL

Gene set: GABBR2 knockdown 96h MCF7
